Organism: Homo sapiens
Source: Enrichr library LINCS L1000 Chem Pert
Set type: genes differentially expressed after treatment with a drug or compound
Resource: https://clue.io/

Up-regulated or higher (36):
- LGALS3 (galectin 3)
- DCN (decorin)
- PRKCH (protein kinase C eta)
- MAGEA3 (MAGE family member A3)
- GLIPR1 (GLI pathogenesis related 1)
- RPS4Y1 (ribosomal protein S4 Y-linked 1)
- FABP1 (fatty acid binding protein 1)
- DDX3Y (DEAD-box helicase 3 Y-linked)
- ENPEP (glutamyl aminopeptidase)
- NPR3 (natriuretic peptide receptor 3)
- TMEM158 (transmembrane protein 158)
- MAGEA6 (MAGE family member A6)
- PLA2G2A (phospholipase A2 group IIA)
- CXCL14 (C-X-C motif chemokine ligand 14)
- RHOBTB3 (Rho related BTB domain containing 3)
- ALDOB (aldolase, fructose-bisphosphate B)
- GDF15 (growth differentiation factor 15)
- CTSK (cathepsin K)
- FBP1 (fructose-bisphosphatase 1)
- SH2D1A (SH2 domain containing 1A)
- ACP3 (acid phosphatase 3)
- TFF1 (trefoil factor 1)
- MT1H (metallothionein 1H)
- CD99 (CD99 molecule (Xg blood group))
- TFDP2 (transcription factor Dp-2)
- CCL5 (C-C motif chemokine ligand 5)
- CCL20 (C-C motif chemokine ligand 20)
- PLAAT4 (phospholipase A and acyltransferase 4)
- VNN1 (vanin 1)
- VEGFA (vascular endothelial growth factor A)
- TARP (TCR gamma alternate reading frame protein)
- CYP1B1 (cytochrome P450 family 1 subfamily B member 1)
- S100P (S100 calcium binding protein P)
- PALLD (palladin, cytoskeletal associated protein)
- TCIM (transcriptional and immune response regulator)
- CD3D (CD3 delta subunit of T-cell receptor complex)

Down-regulated or lower (28):
BCL6, CASP2, CD24, CD9, CRISP3, CYP4B1, DAD1, EFS, EMP1, EREG, IL6, KRAS, KRT23, LRIG1, MED21, PKM, PSMB5, RFTN1, RGCC, RNASE1, SEMA3C, SH3BP4, SRSF6, TFPI2, THBS1,
TUBA4A, UCHL1, XIST

Gene set: LJP005 SKBR3 3H-TG-101348-0.12
